Organism: Homo sapiens
Source: LncRNA2Target, expression changes after lncRNA knockdown or overexpression

Genes that go up (401):
AADAT, AAGAB, ABHD18, ACADSB, ACAT1, ACSL3, ACTA2, ADAM21, ADSS2, AFMID, AGL, AGPAT5, AHCYL2, AKAP3, AKAP6, AKAP7, ALCAM, ALDH7A1, ALG10, ALG10B, AMMECR1, ANKRD13C-DT, ANXA1, AP3B2, APAF1,
API5, ARHGAP1, ARL15, ARL2BP, ARSK, ASF1B, ATG10, ATG4A, ATP6AP1L, ATP6AP2, ATP6V1G1, ATP7A, B3GALNT2, B4GALT6, BBX, BICC1, BIN2, BMPR2, BRCA2, BSN, BTBD1, BTBD8, C11orf65, C11orf71, C6orf120,
CA5B, CAB39L, CALM1, CARMIL1, CARNMT1, CCDC191, CCDC43, CCDC47, CCDC51, CCDC88A, CD101, CD2AP, CDC40, CEMIP2, CENPA, CENPQ, CEP15, CEP55, CFAP126, CFAP20DC, CFAP70, CLINT1, CLOCK, CMBL, CNNM1,
CNRIP1, COG7, COMMD2, CPNE8, CPT2, CRIM1, CSNK1A1, CSRNP3, CSRP2, CTDSPL, CTSC, CUL9, CXADR, CYB561A3, CYP2R1, CYP2U1, DAZAP2, DCAF12, DCPH1, DDI2, DDX60, DESI2, DGKE, DHRS7, DHRS7B,
DNAJB7, DNAJC13, DNAJC24, DRD2, DUT, EBPL, EHHADH, EIF4H, ELL2, ELOVL5, EML4, ENPP5, ERGIC1, ERMAP, ETAA1, ETNPPL, EXT1, F2RL1, F8, FAM149B1, FAM8A1, FAM91A1, FAT1, FCHO2, FDXACB1,
FGF7, FHIP2A, FLRT3, FMO4, FOXF1, FRK, GALM, GALNT4, GATA6, GBA1, GCLM, GFPT2, GGPS1, GIT1, GJA1, GLT8D2, GNAO1, GNG4, GOLM2, GRPEL2, GRSF1, GTF2H3, GTF3A, HLA-DPB1, HMGA2,
HMMR, HOXA3, HOXA4, HOXA5, HOXA6, HS2ST1, HSDL2, HSPA1A, HSPA1B, HTATIP2, HYKK, IFT46, IGFLR1, IKBKG, ITPRID2, JAZF1, KATNBL1, KCTD16, KCTD18, KHDRBS1, KICS2, KIF23, KLHL12, KLHL27, KLHL32,
KMT5A, KPNA5, KRTAP9-1, LARS2, LHX8, LIMA1, LIN7C, LINC01152, LINC01963, LOC101928143, LOC339803, LRRC63, LRRC8D, LSG1, LYRM2, MANEA, MAPK6, MARCHF3, MBNL1, MED29, MEX3D, MFAP3, MIF4GD, MIGA1, MIR6813,
MLLT3, MOB1A, MPP7, MRPL40, MRPL42, MTDH, MTMR14, MTMR4, MYPOP, NDST4, NDUFAF7, NEU1, NQO1, NRG4, NRXN3, NUDT12, NUMB, NUP54, OARD1, OR5M10, PAPOLG, PARD6B, PARN, PARP4, PBLD,
PCYOX1, PCYOX1L, PEX1, PEX2, PHF6, PHKB, PHLPP2, PIBF1, PIGM, PIGS, PIGY, PIR, PLA2G6, PLAC8, PLAG1, PLCB1, PLGRKT, PLOD2, PLPBP, PLPPR4, PNPO, POC1B-GALNT4, POLR1HASP, POPDC2, PPIC,
PPIG, PPM1N, PPP1R2, PPP3CA, PPP6R3, PRDM4, PRKACB, PRKAR2A, PRR11, PRXL2C, PTCD2, PYURF, RAB11FIP2, RAB23, RAB39A, RAD23A, RARB, RASA2, RBBP5, RBBP9, RBCK1, RBM18, RBMS1, RCCD1, RELA,
RESF1, RFK, RGS19, RINT1, RMND1, RNASEH2B, RNF13, RNF145, RNF170, RNF41, RPA1, RPIA, RSBN1, RTN4RL2, RTRAF, RUFY1, SAMD13, SCD5, SCOC-AS1, SDHD, SENP2, SENP8, SESN3, SETD9, SFMBT1,
SFXN5, SGO2, SHISA2, SHMT1, SINHCAF, SIX1, SKIDA1, SKP2, SLC10A7, SLC16A13, SLC24A1, SLC25A15, SLC25A20, SLC25A44, SLC35F1, SLC39A11, SLC44A4, SLC68A1, SLX4IP, SMARCAL1, SMDT1, SMIM14, SMIM20, SNORD15A, SNTB2,
SNX24, SPATA18, SPEN, SPEN-AS1, SSB, STARD3NL, STEAP2, STMN3, STPG1, SUZ12, SV2A, SVIP, TASOR, TCAF1, TFAP2A, TGOLN2, THBS4, THNSL1, TLCD1, TLR6, TMBIM1, TMED8, TMEM116, TMEM123, TMEM145,
TMEM170A, TMEM184C, TMEM62, TMEM87A, TMOD2, TMOD3, TMTC3, TNRC6B, TOB2, TOP1, TPD52, TRUB1, TSPAN15, TSPAN3, TTLL1, TTYH3, TYW3, UBE2E3, UBE2L3, UBE2L5, UBFD1, UEVLD, ULBP3, USE1, USF3,
USP18, VANGL1, VMA21, WASF3, WDR17, WDR73, WEE2-AS1, WWP2, XK, YAP1, YIPF4, ZBTB41, ZDHHC12, ZDHHC20, ZFHX4, ZNF233, ZNF25, ZNF281, ZNF382, ZNF468, ZNF480, ZNF608, ZNF688, ZNF76, ZNF875,
ZNHIT3

Genes that go down (493):
SEL1L3, CEBPB, PDLIM5, MITF, ATF2, EDNRA, RING1, DDX3X, BEND4, PXYLP1, CXCL16, CXCR4, CLCC1, GDF11, ADCY9, RAMAC, LIN7A, NT5DC3, ARG2, SLC41A1, CLMN, ING2, GTPBP1, SHOX2, IDH3A,
OSGIN2, MED15, CTSH, DOCK9, ANO10, PLPPR2, RAB3B, TBX20, SLC46A3, SAR1B, MBOAT1, SH3GLB1, F2R, VLDLR, CLIC4, KLHL9, LOC101060521, USP31, DHX40, GKAP1, RMDN3, MAPK4, HIVEP2, MAP3K3, DUSP5,
KLHL11, PIGW, SPOPL, TSPAN2, NEFM, TFAP2C, FNBP1L, EPHB2, KDM1A, HS6ST1, SCARNA17, MOGS, ABCB1, FAM50A, RAP2B, HOMER1, CD9, CPEB2, FN1, YPEL2, FHIP1A, KTI12, SPRING1, TBC1D7, GPRC5B,
BTG3, MIER3, ERMP1, IRAK2, WIPF3, LSM14A, CASTOR2, SERTAD4, SERPINB9, POLR3G, R3HDM2, EFHD1, PSMD9, HECA, ICMT, SPTLC1, ITGA5, RAB14, NAPG, ZNF22, MYB, PTPRU, PLSCR1, CHRNA3, TMCC3,
OR7C2, ORAI2, CA8, CPNE2, IL6R, RPRD2, RHPN2, SFT2D3, THAP12, ZBED10P, FAM171B, PAFAH1B2, G3BP2, NKX2-2, PDE1B, NT5DC2, MTF2, FSTL1, NUDCD1, GLO1, QKI, CASK, KCNJ11, LMTK2, KPNA1,
EYA2, ARRB1, TSPAN18, ATP9A, UBASH3B, PGPEP1, CASC3, SNORA24, PRPS2, IRF8, CACUL1, HMGN4, TMOD1, PWP2, RBPMS2, ELAVL2, BLTP2, BRWD3, HERPUD2, MAST3, ZBTB34, RDX, TAF5L, ANKRD46, ETNK2,
ALYREF, ZNF532, NDC1, EEIG2, ZBED4, SNRNP27, RAB36, KIF13B, LUZP1, YPEL5, THG1L, MFSD6, MOK, SLC35D1, PCDH18, PIH1D2, CDC73, SFXN3, NELFB, GPN1, CDKN3, ZNF704, CHAF1A, SLC38A3, SLC6A6,
FNDC4, CS, TCTN2, OSER1, KRCC1, EEF1AKMT3, KAT2B, TRMT6, DPCD, LOC102724159, STAMBPL1, MPP2, CIPC, CLASP1, VGLL4, CHKA, SBNO1, BTG1, HSPA12A, IL10RB, BET1, FRMPD3, GPR180, FTSJ1, ZFYVE9,
CAMK1D, POLR1A, PANK3, UGP2, AGFG1, KLHL2, MIRLET7D, USP38, CTIF, TRIB2, SSBP2, LONRF3, SNX27, STX11, RTN1, NSUN3, SLC7A2, PXK, PDPR, GRAMD1B, PLEKHM1, ZNF804A, SPIN4, AKTIP, ANKH,
ENO2, NEK7, VANGL2, ADAM19, CYB5R4, GLIPR2, PRKAR1A, TGFB1, PLCE1, CERCAM, TFPI2, ABCC4, MMGT1, TLE5, TACC2, GPM6B, CCDC88C, CFAP206, DNAJC7, POLD3, CRBN, STEAP3, RPGRIP1L, LOX, YWHAH,
RAB11FIP1, NUDT15, AMPD2, ZBTB44, ZCCHC18, PJA2, PMEPA1, PIAS2, RBSN, PLEKHH2, LAMTOR3, ASIC1, TMEM41A, ZNF654, MTFP1, RP2, IQSEC1, NANP, CDK14, ADCYAP1R1, AMMECR1L, KIT, XYLT2, STX2, RASSF2,
MGAT4A, SUCLG1, SLC9A7, RELL1, RGCC, ZNF562, TIMM17B, RC3H2, JMY, BTBD3, MIR186, KANK2, AKAP8, TNRC6A, SURF4, PDPK1, NPTN, SPRED2, HIPK3, SELENOP, DRAM1, AGO2, NID1, ST8SIA6, SNX30,
RAB27A, ZNF618, LRGUK, LBH, CNOT3, RNF125, TIAM2, TLN1, SLC71A1, PPP1R14B, PHF1, ZNF217, RORB, SCAMP1, SPRY2, IFITM1, GOLGA4, OIP5, FASTKD2, RMC1, SLC9A6, SLC41A3, PMAIP1, HBP1, FAM171A2,
PGRMC2, VEGFC, GFRA1, ILK, LARP6, AGO4, SS18L1, CCNE2, PPP2R5A, FOSL2, C4orf46, TMEM184B, LIMCH1, ATP1B1, SRPK2, USP15, TARBP2, KIRREL1, MTPN, TNRC6C, IL4R, TBC1D30, LOC100128242, POGLUT2, ACVR1C,
VGLL3, RBM38, VDR, SKIL, SHISA3, CAMLG, ZBED3, HTR1D, ANKRD44, CNOT6, CNNM4, AGTR1, PELI1, SPCS2, ADAMTS9, MCAM, LAMA1, LONRF1, CACHD1, EMP2, GNA13, UCK1, B4GAT1, HIP1, DAP3,
DNAJB9, ITPR3, RUVBL2, TOP1MT, MED28, RBP7, PRDM10, MTMR6, TULP3, BRMS1L, TMEM63C, KIF11, CHST15, SLC30A6, PDE5A, RAB15, EIF4E3, C1GALT1, EBF2, RASAL2, MICAL2, RAD54L2, CNIH4, TEAD1, NECTIN1,
AEBP2, RNF152, HEG1, XPR1, NPNT, RHOBTB3, PALM2AKAP2, GRK2, PYGB, BEND3, OSBP2, EDIL3, ANKRD13C, SERPINE2, EFNA3, FAM135A, UBE2Q2, ZFR, IL6ST, PDE3B, INPP5A, PTPN9, ASB8, LIMD1, SCARNA23,
ENC1, MTMR8, NEBL, KLF11, VAMP1, DSP, SELENOI, BAG5, SLC29A4, SNHG8, ATP11C, USP6NL, ZCCHC12, FAM221A, IFIT5, ASPNAT, TMEM80, MERTK, TUBB2B, ZNF92, MBTPS1, MIR6756, POLR3E, KAT5, CCND2,
RTF1, ARRDC4, SLC40A1, SEMA4F, SPSB1, SGTA, PRSS40B, GPAT3, LRRC8C, STK35, NOL4L, HS6ST3, PLXDC2, SUSD6, SEPTIN3, HPSE, LRRC75A, PPM1A, SEC63, NKAIN1, MRPL32, ZDHHC1, CABLES1, ATE1, MTURN,
HIF1A, ALDH9A1, FZD5, ALMS1, RBM15B, CHML, REST, SPPL2A, SNHG22, LSM7, PRSS40A, SUSD1, PTBP3, RBM17, CABLES2, RCE1, TSPAN7, CHPF

Experiment: FMR4 experiment 278
